Silenced gene: RAMP2
Species: Homo sapiens
Database: CM4AI KOLF21J CRISPRi Gene Perturbation Atlas, Harmonizome

Up-regulated genes (225):
ABCC10, ACAP1, ADAM29, ADAMTSL1, AHSG, AJM1, AKR7L, ALDH16A1, ANKS4B, APBB1IP, APOL1, AQP7, ARMC12, ARR3, ATOH7, ATP1A4, BDKRB2, BOLA2, BOLL, BTC, C11orf91, C16orf82, C3orf52, C9orf152, CACNG3,
CALR3, CATSPERT, CAV1, CCDC154, CCDC186, CCN3, CCNG1, CD5, CD96, CDH10, CDH15, CDH17, CDH19, CDSN, CFAP119, CFAP65, CFDP1, CH25H, CHRDL2, CHRFAM7A, CHRNA1, CIMAP1B, CLEC20A, CLEC3A, CLEC7A,
CLPS, CMTM3, COL4A2, COX4I2, CPA2, CTAG2, CXorf58, CYP2C18, CYP4A22, DACH2, DERPC, DNAH5, DNAJC2, DND1, DRC1, DRC5, DUS3L, DUXB, EID2B, EOMES, EPHB3, EXTL1, FAM181B, FGF4, FGF9,
FLI1, FMO2, FOXE3, FOXN4, FUT6, GASK1B, GJB1, GOLGA6L4, GOLGA8O, GP2, GPAT2, GPR149, GPR17, GPR6, GPR75, GPT, GRAMD2B, GRIN3A, GTF2H4, GUSB, H1-3, H2AZ1, H2BK1, H4C3, HAND2,
HAPLN2, HNF1A, HNF4A, HTR3C, ICAM2, IL21R, IL9R, IQCF1, ISLR2, ITGA10, ITPKA, IZUMO1, KASH5, KCNE2, KCNF1, KCNH4, KIF19, KRT86, LCN2, LGALS7B, LMO7, LOC124904542, LYSMD4, MAGEA12, MATCAP2,
MEPE, MGAM2, MLC1, MMP13, MMP20, MPL, MRPL4, MS4A15, MT1X, MUC5B, MYH3, MYO1A, NIM1K, NMBR, NMUR2, NPC1L1, NPPC, NR0B1, NR4A2, NUGGC, NUP43, OR10A3, OR1C1, OR2T8, OR4D9,
OR9H1, ORC4, OSBPL6, P2RY8, PAGE4, PCDHGB1, PDCD1, PDF, PGC, PICALM, PINK1, PMM2, PNISR, POU2AF1, POU4F1, PPP1R18, PPP1R27, PSD2, PYGO1, RBM6, RGL1, RGPD2, RHPN1, RMND5A, RSAD2,
RSPH4A, RTL9, SCGB3A1, SCN3A, SEMA4D, SERPINB3, SERPINB8, SFRP5, SHC4, SIDT1, SIK2, SLC39A2, SLCO2B1, SMC5, SOWAHB, SPMAP1, SPOCK2, SRL, STARD6, STX5, TACSTD2, TCAP, TDRD6, TEKT1, TEPSIN,
TG, THBD, THEM5, TMPRSS11A, TMPRSS4, TNFRSF18, TRPC1, TRPM2, TSPAN1, TTPA, TULP3, TUT1, UGT1A8, USP44, VPS51, WDR38, WDR6, WDR93, XAF1, ZFYVE28, ZGLP1, ZIC4, ZMYND10, ZNF433, ZNF534
